Organism: Homo sapiens
Source: Harmonizome dataset Tahoe Therapeutics Tahoe 100M Perturbation Atlas
Set type: drug perturbation
Association: gene-drug perturbation associations by differential expression of gene following drug perturbation
Measurement: gene expression by RNA-seq

Increased expression (100):
COL6A3 CDH13 EXT1 IGFBP3 COL5A1 VEGFA SPOCK1 TGFBI COL6A1 PSD3 ZSWIM6 GLIS3 HIPK2 ZBTB38 PPP1R15A ADAMTS6 JARID2 HDAC9 PDLIM5 EFNA5 AGAP1 VCL EGFR MACF1 ATXN1
RND3 PTPRG PALM2AKAP2 ASAP1 NKAIN3 ITPR1 PLEC SEMA5A LPP ATF4 SDC2 NAV2 DCBLD2 NAV1 FBN1 NEK10 TRPS1 PDE3A CNTN5 GBE1 MYO10 SLC4A7 TRIO KCNMA1 CALD1
COL6A2 NALF1 STC2 GOLGB1 FOXP1 PFKFB4 SRGAP1 EXOC4 HMGA2 SLC24A3 ABL2 NEDD4L SORBS2 FLNA RBMS3 EIF4G1 ERRFI1 ARHGAP22 UBASH3B SETBP1 FNIP1 INTS6 AKAP12 ARHGEF2 GRB10
IMMP2L CUX1 PLCB1 RABGEF1 TTC3 MBNL1 COL7A1 BACE2 STXBP5 RSU1 RBPMS EPHB1 DGKI DST ZNF644 RUNX1 UBE2E2 FNDC3B PRKCA NSMCE2 CLMP NPAS2 EIF4G3 PDIA5 HIVEP2

Decreased expression (100):
GAPDH, COL1A1, SPARC, CD44, ENO1, MT2A, UBC, HSPA5, VIM, CXCL8, HSP90AB1, HSP90B1, PTMA, COL1A2, TM4SF1, LDHA, CALR, TMSB10, EEF2, SERPINE1, STC1, PKM, CALU, ATP13A3, ITGB1,
PABPC1, B2M, TFPI, RPS27A, ITGA2, ARRDC3, SMAD3, PDIA3, AHNAK, MT1X, NPM1, ELL2, TOP2A, SPAG9, KLF7, ANTXR2, DPYSL3, LOC112694756, RPS8, PARP14, TIMP1, ZNF292, HLA-B, CLIC4, KMT2E,
UBR5, NAMPT, P4HA1, CTNNA1, PTK2, IL6, ANXA2, TNIP1, TPM4, GOLGA4, POSTN, S100A6, RIPK2, SOD2, P4HB, MAP1B, POTEF, MARCKS, MX2, PDIA6, ADAM17, GNAI3, ACTG1, UBA6, PLAUR,
ADAM9, PCBP2, EIF4A1, STAT1, IER3, LMAN1, ICAM1, YBX1, RPL8, JUN, INHBA, YWHAZ, ARL6IP1, LOX, RAD21, SRGN, TAGLN2, AXL, RACK1, VCAN, EIF1, CDH2, RLF, RPL23, CSDE1

Set: Olanzapine_HS-578T
Olanzapine perturbation in HS-578T cell line (Tahoe Therapeutics)
